Gykl1 KO mouse GSE4656 sample 189
Mus musculus, Enrichr library Gene Perturbations from GEO

Study: GSE4656
Set type: genes differentially expressed after knockdown, knockout, mutation or overexpression of the named gene
Resource: http://www.ncbi.nlm.nih.gov/geo/

Up-regulated or higher (299):
1200015M12Rik, 1200016E24RIK, 1600020E01Rik, 2410006H16Rik, 3930401B19Rik, A130040M12Rik, A530053G22Rik, Aamp, Acacb, Acad11, Acads, Acot1, Adh1, Adig, Adrb3, Agmo, Aifm1, Aifm2, Akr1b1, Aldh6a1, Ampd2, Angptl4, Ap3s1, Apoe, Aqp1,
Arl4a, Arxes2, Atp2a1, Atp5f1e, B230114P17Rik, Bag1, Bbln, BC094435, Bckdha, Bscl2, Btg1, C3, Ca3, Cat, Cct5, Cd1d1, Cdkn1a, Cdo1, Cebpb, Cept1, Ces1d, Chchd1, Chdh, Chkb, Chp1,
Chpt1, Cisd3, Cited2, Cldn5, Cluh, Cop1, Coq8a, Cox6c, Cox7a2l, Crls1, Csad, Cst3, Ctsd, Ctsz, Cyb5a, Cyp2b10, Cyp2e1, Cyp4b1, Dctn2, Ddit4, Ddt, Ddx3x, Depp1, Dnajc7, Dnpep,
E430024C06RIK, Ech1, Eci2, Eef1b2, Eef2, Ehhadh, Eif1, Eif2s3x, Eif3f, Eif4a2, Eif4b, Eif4ebp1, Emc3, Enpp2, Etfbkmt, Fabp4, Fah, Fam117a, Fam13a, Fh1, Fitm2, Fmo1, Gadd45g, Glud1, Glul,
Gm10268, Gm10269, Gm10709, Gm12191, Gm12508, Gm16409, Gm19579, Gm5805, Gm6402, Gpr108, Gpx3, Gpx4, Grina, Grn, Gsn, Gsto1, Gstp1, Gyg1, H6pd, Hacd1, Hint1, Hipk1, Hipk3, Hk2, Hp,
Hsd17b10, Hsd17b4, Hycc2, Idh1, Ifi27, Ifi27l2a, Ifngr1, Igfbp3, Impdh1, Insig1, Ivns1abp, Jtb, Klf15, Klf9, Lamp2, LOC100503055, LOC100504120, LOC630855, Lpin1, Lrrc58, Ltbp2, Lypla2, Macrod1, Map1lc3a, Map1lc3b,
Mapk3, Mat2a, Mcf2l, Mcrip2, Mfge8, Micall1, Miga2, Mmut, Mtmr14, Myh8, Mylip, Nampt, Ndrg2, Ndufa6, Ndufs6, Nfkbia, Nme2, Nop10, Npc2, Ormdl3, Osbpl11, Pabpn1, Paics, Pald1, Pcbp2,
Pck1, Pcyox1, Pde3b, Pdk4, Peg3, Per1, Pgls, Pink1, Plekhf1, Plin5, Pnpla2, Ppa1, Ppargc1b, Prelp, Rab9, Rabac1, Rack1, Rad21, Rgcc, Rgs2, Rhob, Rnf125, Zfp36, Rnf152, Rpl11,
Rpl13, Rpl13a, Rpl14-ps1, Rpl17-ps10, Rpl18, Rpl18a, Rpl19, Rpl21, Rpl22, Rpl23, Rpl24, Rpl26, Rpl27, Rpl27a, Rpl28, Rpl3, Rpl31-ps12, Rpl32, Rpl34, Rpl35, Rpl35a, Rpl36, Rpl36al, Rpl36a, Rpl37a, Rpl37rt,
Rpl5, Rpl6, Rpl7, Rpl7a, Rpl8, Rplp1, Rps10, Rps11, Rps13, Rps15a, Rps17, Rps18, Rps18-ps6, Rps19, Rps23, Rps24, Rps26, Rps27a, Rps27rt, Rps29, Rps3, Rps3a1, Rps5, Rps7, Rps8,
Rps9, S100a8, Saraf, Cd36, Sephs2, Serinc3, Sfxn1, Sgpl1, Sh3bgrl, Sik2, Slc19a1, Slc25a51, Slc27a2, Slc36a2, Slc38a2, Slc5a3, Smpdl3a, Sncg, Snhg6, Snhg8, Snx17, Sod1, Sult1a1, Sun2, Taldo1,
Tcn2, Tead1, Timm44, Tmbim1, Tmcc3, Tmem176b, Tmem259, Tob1, Tob2, Trarg1, Tsc22d3, Tspan12, Txnip, Ubb-ps, Uck1, Uqcr10, Urod, Vim, Xist, Ybx3, Ypel3, Zbtb16, Zfp598

Down-regulated or lower (300):
Ndufb7, Hsd17b12, Egr1, Actr3, Nnat, Sparc, Pcbd2, Ly6a, Cycs, Glrx5, Hacd2, Tspan3, Pgam1, Noct, Ndufs5, Lsm3, Emp1, Chchd10, Fabp5, Ak2, Rpl39-ps1, Psma4, Atp5mc3, Agpat2, H2ac23,
Tfrc, Gpd2, Srp54a, Lgals1, Gpat3, Atp5pd, H2bc4, Mrfap1, Lum, BC031181, Itm2a, Mrps2, Mrpl55, Mknk2, Gm3150, Sar1b, Tceal7, Gng10, Ndufs8, Ndufa8, Crip2, Uqcrc1, G3bp2, Timm10b, Gimap4,
Coq7, Cav1, Acadl, Ndufa1, Gm8894, Hmgb3, Capza1, Slc25a20, Nrep, Ckb, Rhoa, Poln, Dpt, Pdha1, Reep5, H2bc13, Mdh2, Prdx3, Retn, Echs1, Glb1l2, Gm11847, Mrps16, Atp5f1b, Eno1b,
Lipa, Prkar1a, Hadha, Timm23, Actb, Psmb2, Ffar4, Hsp90ab1, Mlf2, Morf4l2, Abcd3, Slc25a35, Gapdh, Myadm, Myl6, Manf, Cma1, Ndufv3, Tpm4, Slc25a1, Tmem120a, Cs, Hsp90b1, Acadm, Rbp7,
Uqcrc2, Cox7a1, Slc25a4, Col6a1, Gm6788, Ywhae, Prkaca, Epas1, Smdt1, Actg1, Ppia, Cfd, Plbd1, Emc2, Actn4, Gypc, Pmepa1, Rgs5, Pla2g7, Prxl2b, Mgll, Coa3, Tubb5, Pgrmc1, Hmgcs1,
Mrpl18, Cnih1, Cyb5b, Pltp, Pfkl, Tmem147, Ccnd1, Nptn, Igfbp4, Zfp652, Palmd, Gng11, Gcsh, Eef1a1, Ran, Lpl, Hadh, Phyh, Fasn, Cox6b1, Sdhaf4, Clstn3, Ndufb2, Calm1, Bsg,
Ppic, Gk, H3f3a, Bola3, Cpt2, Lamtor1, Atp5mj, Isca2, P4hb, Col4a1, Dgat1, Bhlhe40, Snx3, Uqcc6, Pank3, Ahsp, Trf, Ctnnb1, Dgat2, Ldhb, Ndufa12, Pgk1, Dynll1, Cfl1, Ldha,
Vdac1, Ppif, Mest, B2m, Smim8, Gm6756, Calr, Pfn1, Mpc1, Ndufa11, Crip1, Tmsb10, Krt79, Rbm3, Gmpr, S100a11, Ptms, Snrnp27, Atp5f1a, Pttg1, Yif1a, Gars1, Tomm40, Ppib, Tpi1,
Gm10293, Prelid3b, Hmgn1, Cpt1b, Fuom, Psmb4, Slc25a3, Ier3, Serpinh1, Ptpmt1, C1qbp, Ywhaq, Bkgd, Sec61g, Ciao2a, Uqcrfs1, Acsl1, Neat1, Cox8b, Mmd, Fabp3, Pdia3, Hspd1, Tuba1b, Eci1,
Rab34, Aurkaip1, Magoh, H3f5, Bckdhb, Rmdn3, Txn2, Col15a1, Srsf5, Col3a1, Hspa5, Etfrf1, Bzw1, Rpl14, Ephx2, Arhgdia, Pcna, Igf1, Apoo, Tomm22, Acat1, Hsd3b7, Ackr3, Calm2, Itm2b,
Cdc42, Cpa3, GM3601, Ndn, Atp1b3, Acyp2, Decr1, Fastk, Ubc, Eif4a1, Alas1, Cct6a, Ndufb6, Mcee, Gm9790, Rbp4, Atp5pf, Grpel1, Jun, Thrsp, Pmp22, Elovl5, Tmsb4x, Plaat3, Kdg4,
Swi5, Ptma, Anxa2, Letmd1, Pdhb, Sod3, Ucp1, Ltc4s, Gpd1, Col6a2, Hnrnpk, Anxa5, Suclg1, Pkm, Hnrnpa3, Chchd2, GM19420, Clic4, Pgd, Cd81, H1f0, Hmgn2-ps1, Plin2, Ghitm, Ppp1r3b
